# ERICH2

Organism: Homo sapiens
Source: CM4AI KOLF21J CRISPRi Gene Perturbation Atlas, Harmonizome

Up-regulated genes (239):
SNTA1, TNFRSF4, IRF4, HLF, SPMIP1, AGXT2, TARM1, IER5L, SPATA31G1, WAS, PTGDS, PDYN, MLN, NXPH4, PCDHA2, H1-3, NDUFV1, TGM3, SLFN11, PDZD9, TDRD3, GET4, IRS4, ACTL8, FPR1,
PET117, PAPOLB, GRXCR2, ALLC, SCN3B, FAR2, PENK, CFAP126, CELF3, CNIH1, CYP3A43, SIX3, MYL10, MORN5, SLC25A47, ACSS2, ZNF224, KLHL1, CARD6, BSND, ZMYND15, KCNRG, PNLDC1, VMAC, TMEM213,
FER1L6, TBX1, U2SURP, UPP2, KMT2E, PLAAT4, FAM167A, ZNF436, PATE1, JAG2, DPEP3, SLC12A3, WSB1, BFSP2, IL17B, GPR18, STRAP, UNC13C, ATF2, GGTA1, NPLOC4, NXPH2, KCNA5, MED17, MYH13,
ACKR5, PAFAH1B2, NFXL1, NPY2R, SH2D4B, MISP3, TP63, PCDHGB1, ZFP57, THAP11, IL17C, OVGP1, SHC2, LDHB, RBM10, LRRC3, CA5B, CD34, TNFSF9, LOC124904942, GLRA1, PROC, SPINK14, SLFN13, ADAMTS3,
GMFG, TSPOAP1, SLC26A7, FAM110D, ZNF648, SPX, CLEC18B, SHBG, PMP22, DRD2, LRRC73, FAM199X, PTPRD, LPO, PABPC1L2A, MS4A12, LTB4R2, NKX2-5, PTCH2, RASL10B, FCGR2A, SLC47A2, PAGE4, RASD1, SLC6A8,
ARHGDIG, C12orf71, CA10, GJA10, GPAA1, CNR2, SACK1A, PPP1R2B, ASB12, CLDN5, PTPN22, BLNK, ANXA8, SHISA7, AZGP1, PCDHA13, TTC22, KIAA1958, MS4A7, OR6F1, SLC16A12, SFTA2, CCDC190, MAGIX, PPP1R3A,
CLNK, ZFP92, SLC6A17, LAMP3, RLN1, ADGRF1, SEC14L2, NUPR1, MAB21L3, ABCA10, ARSB, OR14A16, KCNMB1, URM1, ATG4A, GSTT4, ZNF425, CARD18, UBE2L6, SOWAHB, PCDHGB7, SOSTDC1, DCST1, AQP10, TMBIM1,
ATOH7, TFAP2A, CDC42BPB, ADGRG3, TAS2R31, GSC, API5, CBLN3, GNG8, DNAI7, RAPGEF4, SIX1, CCDC9B, FCHO1, CAMK2A, KASH5, GSG1, PSMA8, DBH, CFAP119, CYP21A2, MRLN, CACNG3, ITFG2, TTYH3,
OR56A3, IL37, FOXE1, KCNE1, UBXN10, TMEM88, DCC, MC5R, FIBIN, NELL1, SLC6A3, VAV1, CACNG1, MS4A13, INSC, CBLIF, TUBA4B, TPPP, UFL1, DRICH1, ZNF98, NRDC, NIBAN3, CD3E, CLCNKA,
HSPA14, CDK19, PDLIM7, TNFRSF9, C19orf38, PGBDF, AQP2, MARVELD2, OR13A1, NDP, OR14A2, PLG, MEOX2, ZNF239
